Organism: Homo sapiens
Source: Harmonizome dataset NIBR DRUG-seq U2OS MoA Box Gene Expression Profiles
Set type: drug perturbation
Association: gene-drug perturbation associations by differential expression of gene following drug perturbation
Measurement: gene expression by RNA-seq

Increased expression (41):
- RHOG (ras homolog family member G)
- VTA1 (vesicle trafficking 1)
- TRMT112 (tRNA methyltransferase activator subunit 11-2)
- TMEM258 (transmembrane protein 258)
- SSR4 (signal sequence receptor subunit 4)
- CDC20 (cell division cycle 20)
- SNRPB (small nuclear ribonucleoprotein polypeptides B and B1)
- RPL37A (ribosomal protein L37a)
- ROMO1 (reactive oxygen species modulator 1)
- RPS27 (ribosomal protein S27)
- TRIM56 (tripartite motif containing 56)
- RPS15 (ribosomal protein S15)
- NOP10 (NOP10 ribonucleoprotein)
- RPL18A (ribosomal protein L18a)
- PPDPF (pancreatic progenitor cell differentiation and proliferation factor)
- PSMD12 (proteasome 26S subunit, non-ATPase 12)
- RABAC1 (Rab acceptor 1)
- PHPT1 (phosphohistidine phosphatase 1)
- PRAF2 (PRA1 domain family member 2)
- CST3 (cystatin C)
- EIF5AL1 (eukaryotic translation initiation factor 5A like 1)
- MNS1 (meiosis specific nuclear structural 1)
- PAFAH1B3 (platelet activating factor acetylhydrolase 1b catalytic subunit 3)
- NDUFA13 (NADH:ubiquinone oxidoreductase subunit A13)
- GNA12 (G protein subunit alpha 12)
- IMPDH2 (inosine monophosphate dehydrogenase 2)
- PFN1 (profilin 1)
- NDUFA3 (NADH:ubiquinone oxidoreductase subunit A3)
- UBTF (upstream binding transcription factor)
- NDUFA11 (NADH:ubiquinone oxidoreductase subunit A11)
- AP2S1 (adaptor related protein complex 2 subunit sigma 1)
- COX8A (cytochrome c oxidase subunit 8A)
- PAQR5 (progestin and adipoQ receptor family member 5)
- YIF1A (Yip1 interacting factor homolog A, membrane trafficking protein)
- CST2 (cystatin SA)
- NDUFB10 (NADH:ubiquinone oxidoreductase subunit B10)
- RPS5 (ribosomal protein S5)
- RBM38 (RNA binding motif protein 38)
- SEC61A1 (SEC61 translocon subunit alpha 1)
- PLK5 (polo like kinase 5 (inactive))
- SF3B6 (splicing factor 3b subunit 6)

Decreased expression (108):
- RPS17 (ribosomal protein S17)
- POFUT2 (protein O-fucosyltransferase 2)
- CNDP2 (carnosine dipeptidase 2)
- INHBA (inhibin subunit beta A)
- KIF3C (kinesin family member 3C)
- PIGH (phosphatidylinositol glycan anchor biosynthesis class H)
- PCBP1 (poly(rC) binding protein 1)
- FN1 (fibronectin 1)
- RIPK1 (receptor interacting serine/threonine kinase 1)
- TMEM268 (transmembrane protein 268)
- TBCC (tubulin folding cofactor C)
- RAN (RAN, member RAS oncogene family)
- NPC2 (NPC intracellular cholesterol transporter 2)
- RPS12 (ribosomal protein S12)
- ACTG1 (actin gamma 1)
- CCDC51 (coiled-coil domain containing 51)
- POGK (pogo transposable element derived with KRAB domain)
- NFKBIA (NFKB inhibitor alpha)
- NOL7 (nucleolar protein 7)
- LAYN (layilin)
- PLEKHA8 (pleckstrin homology domain containing A8)
- C1orf122 (chromosome 1 open reading frame 122)
- FOXD1 (forkhead box D1)
- LAPTM4B (lysosomal protein transmembrane 4 beta)
- CFH (complement factor H)
- KNSTRN (kinetochore localized astrin (SPAG5) binding protein)
- SEC23B (SEC23 homolog B, COPII component)
- TECPR1 (tectonin beta-propeller repeat containing 1)
- SELENOS (selenoprotein S)
- FAM229B (family with sequence similarity 229 member B)
- RPL34 (ribosomal protein L34)
- EEF1E1 (eukaryotic translation elongation factor 1 epsilon 1)
- NDN (necdin, MAGE family member)
- EEF1A1 (eukaryotic translation elongation factor 1 alpha 1)
- SNX2 (sorting nexin 2)
- NOL9 (nucleolar protein 9)
- TARDBP (TAR DNA binding protein)
- BNIP2 (BCL2 interacting protein 2)
- CALCOCO2 (calcium binding and coiled-coil domain 2)
- JPT1 (Jupiter microtubule associated homolog 1)
- RPS27A (ribosomal protein S27a)
- CHCHD2 (coiled-coil-helix-coiled-coil-helix domain containing 2)
- KIF4A (kinesin family member 4A)
- MAGEA3 (MAGE family member A3)
- EED (embryonic ectoderm development)
- UQCC1 (ubiquinol-cytochrome c reductase complex assembly factor 1)
- SH3BGRL (SH3 domain binding glutamate rich protein like)
- MRM3 (mitochondrial rRNA methyltransferase 3)
- RPS23 (ribosomal protein S23)
- LAMTOR5 (late endosomal/lysosomal adaptor, MAPK and MTOR activator 5)
- DPM1 (dolichyl-phosphate mannosyltransferase subunit 1, catalytic)
- EIF2AK2 (eukaryotic translation initiation factor 2 alpha kinase 2)
- RPL27 (ribosomal protein L27)
- AMMECR1L (AMMECR1 like)
- PLK2 (polo like kinase 2)
- PPCDC (phosphopantothenoylcysteine decarboxylase)
- TRIP13 (thyroid hormone receptor interactor 13)
- ACTR5 (actin related protein 5)
- TBL2 (transducin beta like 2)
- GGCX (gamma-glutamyl carboxylase)
- PLCE1 (phospholipase C epsilon 1)
- RPL27A (ribosomal protein L27a)
- CDC42EP3 (CDC42 effector protein 3)
- CHCHD1 (coiled-coil-helix-coiled-coil-helix domain containing 1)
- ZNF90 (zinc finger protein 90)
- DUSP14 (dual specificity phosphatase 14)
- RETREG3 (reticulophagy regulator family member 3)
- COTL1 (coactosin like F-actin binding protein 1)
- KDELR3 (KDEL endoplasmic reticulum protein retention receptor 3)
- B2M (beta-2-microglobulin)
- TSPAN6 (tetraspanin 6)
- TMED3 (transmembrane p24 trafficking protein 3)
- COMMD7 (COMM domain containing 7)
- IDH3A (isocitrate dehydrogenase (NAD(+)) 3 catalytic subunit alpha)
- COX7A2 (cytochrome c oxidase subunit 7A2)
- SNRPC (small nuclear ribonucleoprotein polypeptide C)
- RPS8 (ribosomal protein S8)
- PRAME (PRAME nuclear receptor transcriptional regulator)
- SRSF9 (serine and arginine rich splicing factor 9)
- PSMD8 (proteasome 26S subunit, non-ATPase 8)
- CNBP (CCHC-type zinc finger nucleic acid binding protein)
- EIF3I (eukaryotic translation initiation factor 3 subunit I)
- RPL11 (ribosomal protein L11)
- DDX56 (DEAD-box helicase 56)
- ARPC2 (actin related protein 2/3 complex subunit 2)
- ZSCAN29 (zinc finger and SCAN domain containing 29)
- RPS20 (ribosomal protein S20)
- XPO1 (exportin 1)
- HDAC1 (histone deacetylase 1)
- RHOB (ras homolog family member B)
- YIPF1 (Yip1 domain family member 1)
- RBM4B (RNA binding motif protein 4B)
- TUBB6 (tubulin beta 6 class V)
- ZDHHC2 (zDHHC palmitoyltransferase 2)
- COPA (coat protein complex I subunit alpha)
- RAB5IF (RAB5 interacting factor)
- KTN1 (kinectin 1)
- DPP3 (dipeptidyl peptidase 3)
- RSL24D1 (ribosomal L24 domain containing 1)
- KLHDC4 (kelch domain containing 4)
- ADAM9 (ADAM metallopeptidase domain 9)
- PGK1 (phosphoglycerate kinase 1)
- ARMC10 (armadillo repeat containing 10)
- KHNYN (KH and NYN domain containing)
- CALM2 (calmodulin 2)
- COX6C (cytochrome c oxidase subunit 6C)
- ZNF133 (zinc finger protein 133)
- TOMM7 (translocase of outer mitochondrial membrane 7)

Gene list: SE-81-RI20_10uM
Dose=10uM (Novartis)
